# 3d TIO

Organism: Rattus norvegicus
Source: Enrichr library TG GATES 2020
Set type: genes differentially expressed in rat or human cells and tissues after a compound
Resource: https://toxico.nibiohn.go.jp/english/

Genes (58):
- Aldh1a1 (aldehyde dehydrogenase 1 family, member A1)
- Ammecr1l (AMMECR1 like)
- Arhgef26 (Rho guanine nucleotide exchange factor 26)
- Arhgef3 (Rho guanine nucleotide exchange factor 3)
- Tat (tyrosine aminotransferase)
- Bcl6 (BCL6, transcription repressor)
- Btg2 (BTG anti-proliferation factor 2)
- Ccne2 (cyclin E2)
- Cdca7 (cell division cycle associated 7)
- Cish (cytokine inducible SH2-containing protein)
- Ctdspl (CTD small phosphatase like)
- Ddah2 (DDAH family member 2, ADMA-independent)
- Duoxa1 (dual oxidase maturation factor 1)
- Dusp6 (dual specificity phosphatase 6)
- Fabp2 (fatty acid binding protein 2)
- Fgf21 (fibroblast growth factor 21)
- Fnip2 (folliculin interacting protein 2)
- Foxa2 (forkhead box A2)
- Gadd45a (growth arrest and DNA-damage-inducible, alpha)
- GM28035
- Grtp1 (growth hormone regulated TBC protein 1)
- Gsta3 (glutathione S-transferase alpha 3)
- Hes1 (hes family bHLH transcription factor 1)
- Homer1 (homer scaffold protein 1)
- Ifrd1 (interferon-related developmental regulator 1)
- Igfbp1 (insulin-like growth factor binding protein 1)
- Ilf3 (interleukin enhancer binding factor 3)
- Isg20 (interferon stimulated exonuclease gene 20)
- Klf10 (KLF transcription factor 10)
- LOC102547700 (uncharacterized LOC102547700)
- Lrtm2 (leucine rich repeat transmembrane protein 2)
- Ly75 (lymphocyte antigen 75)
- Mcm4 (minichromosome maintenance complex component 4)
- Mcm6 (minichromosome maintenance complex component 6)
- Mfap3 (microfibril associated protein 3)
- Nfkbia (NFKB inhibitor alpha)
- Nfkbiz (NFKB inhibitor zeta)
- Noct (nocturnin)
- Nsun4 (NOP2/Sun RNA methyltransferase 4)
- Pde4b (phosphodiesterase 4B)
- Rchy1 (ring finger and CHY zinc finger domain containing 1)
- Rgs3 (regulator of G-protein signaling 3)
- Rnf125 (ring finger protein 125)
- Scrn1 (secernin 1)
- Sesn2 (sestrin 2)
- Slbp (stem-loop histone mRNA binding protein)
- Slc25a25 (solute carrier family 25 member 25)
- Slc6a9 (solute carrier family 6 member 9)
- Stac3 (SH3 and cysteine rich domain 3)
- Sult2a6 (sulfotransferase family 2A, dehydroepiandrosterone (DHEA)-preferring, member 6)
- Tle1 (TLE family member 1, transcriptional corepressor)
- Tmed3 (transmembrane p24 trafficking protein 3)
- Tsc22d1 (TSC22 domain family, member 1)
- Tsc22d4 (TSC22 domain family, member 4)
- Twnk (twinkle mtDNA helicase)
- Zfp367 (zinc finger protein 367)
- Zfp697 (zinc finger protein 697)
- Zfp704 (zinc finger protein 704)
